Gene set: GSE116299 0 V 3 FOLIC ACID MOUSE
Species: Mus musculus
Database: Enrichr library RummaGEO DrugPerturbations 2025
Study: GSE116299
Set type: genes differentially expressed after treatment with a drug or compound
Resource: https://rummageo.com/

Up-regulated or higher (147):
- Aacs (acetoacetyl-CoA synthetase)
- Abo (ABO, alpha 1-3-N-acetylgalactosaminyltransferase and alpha 1-3-galactosyltransferase)
- Adi1 (acireductone dioxygenase 1)
- Adk (adenosine kinase)
- Agr2 (anterior gradient 2)
- Aldh18a1 (aldehyde dehydrogenase 18 family, member A1)
- Alg5 (ALG5 dolichyl-phosphate beta-glucosyltransferase)
- Ano6 (anoctamin 6)
- Apof (apolipoprotein F)
- Arfip2 (ARF interacting protein 2)
- Asrgl1 (asparaginase like 1)
- Atp1b1 (ATPase, Na+/K+ transporting, beta 1 polypeptide)
- Atp6v1c2 (ATPase, H+ transporting, lysosomal V1 subunit C2)
- Azgp1 (alpha-2-glycoprotein 1, zinc)
- B4galt6 (UDP-Gal:betaGlcNAc beta 1,4-galactosyltransferase, polypeptide 6)
- Bdh1 (3-hydroxybutyrate dehydrogenase, type 1)
- Bhlha15 (basic helix-loop-helix family, member a15)
- Bsg (basigin)
- C1galt1 (core 1 synthase, glycoprotein-N-acetylgalactosamine 3-beta-galactosyltransferase, 1)
- Canx (calnexin)
- Cbs (cystathionine beta-synthase)
- Ccdc85b (coiled-coil domain containing 85B)
- Cdv3 (carnitine deficiency-associated gene expressed in ventricle 3)
- Cib4 (calcium and integrin binding family member 4)
- Clptm1l (CLPTM1-like)
- Copb2 (COPI coat complex subunit beta 2)
- Copg1 (coatomer protein complex, subunit gamma 1)
- Coxfa4 (cytochrome c oxidase associated subunit FA4)
- Crabp1 (cellular retinoic acid binding protein I)
- Cyp51 (cytochrome P450, family 51)
- Dclre1b (DNA cross-link repair 1B)
- Dcst2 (DC-STAMP domain containing 2)
- Dcxr (dicarbonyl L-xylulose reductase)
- Ddit4 (DNA-damage-inducible transcript 4)
- Ddost (dolichyl-di-phosphooligosaccharide-protein glycotransferase)
- Dhrs1 (dehydrogenase/reductase 1)
- Dhrs7 (dehydrogenase/reductase 7)
- Dnajc3 (DnaJ heat shock protein family (Hsp40) member C3)
- Dnase1l2 (deoxyribonuclease 1-like 2)
- Edem1 (ER degradation enhancer, mannosidase alpha-like 1)
- Edn2 (endothelin 2)
- Eif2b1 (eukaryotic translation initiation factor 2B, subunit alpha)
- Entrep2 (endosomal transmembrane epsin interactor 2)
- Etv4 (ets variant 4)
- Fah (fumarylacetoacetate hydrolase)
- Fam89a (family with sequence similarity 89, member A)
- Fdps (farnesyl diphosphate synthetase)
- Fkbp11 (FK506 binding protein 11)
- Fkbp5 (FK506 binding protein 5)
- Gadd45gip1 (growth arrest and DNA-damage-inducible, gamma interacting protein 1)
- Gcat (glycine C-acetyltransferase (2-amino-3-ketobutyrate-coenzyme A ligase))
- Gjb1 (gap junction protein, beta 1)
- Gpr155 (G protein-coupled receptor 155)
- Hdlbp (high density lipoprotein (HDL) binding protein)
- Hid1 (HID1 domain containing)
- Hmgcr (3-hydroxy-3-methylglutaryl-Coenzyme A reductase)
- Hmgn3 (high mobility group nucleosomal binding domain 3)
- Hyou1 (hypoxia up-regulated 1)
- Idi1 (isopentenyl-diphosphate delta isomerase)
- Impdh1 (inosine monophosphate dehydrogenase 1)
- Insig1 (insulin induced gene 1)
- Kynu (kynureninase)
- Larp1b (La ribonucleoprotein 1B)
- Ldlr (low density lipoprotein receptor)
- Lmx1b (LIM homeobox transcription factor 1 beta)
- Magt1 (magnesium transporter 1)
- Mapk13 (mitogen-activated protein kinase 13)
- Mat2a (methionine adenosyltransferase 2A)
- Mcee (methylmalonyl CoA epimerase)
- Med22 (mediator complex subunit 22)
- Mfsd2a (MFSD2 lysolipid transporter A, lysophospholipid)
- Mlec (malectin)
- Mpi (mannose phosphate isomerase)
- Msmo1 (methylsterol monoxygenase 1)
- Msra (methionine sulfoxide reductase A)
- Mthfd2 (methylenetetrahydrofolate dehydrogenase (NAD+ dependent), methenyltetrahydrofolate cyclohydrolase)
- Mydgf (myeloid derived growth factor)
- Nans (N-acetylneuraminic acid synthase (sialic acid synthase))
- Ncaph (non-SMC condensin I complex, subunit H)
- Ndufa1 (NADH:ubiquinone oxidoreductase subunit A1)
- Nkx3-1 (NK3 homeobox 1)
- Npc2 (NPC intracellular cholesterol transporter 2)
- Nsmce3 (NSE3 homolog, SMC5-SMC6 complex component)
- Nucb2 (nucleobindin 2)
- Nudt8 (nudix hydrolase 8)
- Odc1 (ornithine decarboxylase, structural 1)
- P4hb (prolyl 4-hydroxylase, beta polypeptide)
- Papss2 (3'-phosphoadenosine 5'-phosphosulfate synthase 2)
- Pdia3 (protein disulfide isomerase associated 3)
- Pdia6 (protein disulfide isomerase associated 6)
- Pdzk1 (PDZ domain containing 1)
- Perp (PERP, TP53 apoptosis effector)
- Pfkfb4 (6-phosphofructo-2-kinase/fructose-2,6-biphosphatase 4)
- Pgap2 (post-GPI attachment to proteins 2)
- Phf19 (PHD finger protein 19)
- Phgdh (3-phosphoglycerate dehydrogenase)
- Pif1 (PIF1 5'-to-3' DNA helicase)
- Pkd2l1 (polycystic kidney disease 2-like 1)
- Pmm2 (phosphomannomutase 2)
- Ppib (peptidylprolyl isomerase B)
- Prdx4 (peroxiredoxin 4)
- Prom2 (prominin 2)
- Psen2 (presenilin 2)
- Psmb7 (proteasome (prosome, macropain) subunit, beta type 7)
- Ptms (parathymosin)
- Rab26 (RAB26, member RAS oncogene family)
- Rab3d (RAB3D, member RAS oncogene family)
- Rcn1 (reticulocalbin 1)
- Rgs7bp (regulator of G-protein signalling 7 binding protein)
- Rpn1 (ribophorin I)
- Rpn2 (ribophorin II)
- Sapcd2 (suppressor APC domain containing 2)
- Scrn2 (secernin 2)
- Sdf2l1 (stromal cell-derived factor 2-like 1)
- Sec11c (SEC11 homolog C, signal peptidase complex subunit)
- Sec13 (SEC13 homolog, nuclear pore and COPII coat complex component)
- Serf2 (small EDRK-rich factor 2)
- Serp1 (stress-associated endoplasmic reticulum protein 1)
- Slc1a5 (solute carrier family 1 (neutral amino acid transporter), member 5)
- Slc26a4 (solute carrier family 26, member 4)
- Slc2a12 (solute carrier family 2 (facilitated glucose transporter), member 12)
- Slc35a2 (solute carrier family 35 (UDP-galactose transporter), member A2)
- Slc35b1 (solute carrier family 35, member B1)
- Slc37a4 (solute carrier family 37 (glucose-6-phosphate transporter), member 4)
- Slc5a1 (solute carrier family 5 (sodium/glucose cotransporter), member 1)
- Slc7a4 (solute carrier family 7 (cationic amino acid transporter, y+ system), member 4)
- Snd1 (staphylococcal nuclease and tudor domain containing 1)
- Spcs2 (signal peptidase complex subunit 2 homolog (S. cerevisiae))
- Spink1 (serine peptidase inhibitor, Kazal type 1)
- Spink5 (serine peptidase inhibitor, Kazal type 5)
- Sqle (squalene epoxidase)
- Ssr2 (signal sequence receptor, beta)
- Ssr4 (signal sequence receptor, delta)
- Suco (SUN domain containing ossification factor)
- Surf4 (surfeit gene 4)
- Susd2 (sushi domain containing 2)
- Svip (small VCP/p97-interacting protein)
- Tent5c (terminal nucleotidyltransferase 5C)
- Timp4 (tissue inhibitor of metalloproteinase 4)
- Tmed3 (transmembrane p24 trafficking protein 3)
- Trabd (TraB domain containing)
- Trpv6 (transient receptor potential cation channel, subfamily V, member 6)
- Tyro3 (TYRO3 protein tyrosine kinase 3)
- Uba5 (ubiquitin-like modifier activating enzyme 5)
- Ubl4a (ubiquitin-like 4A)
- Uggt1 (UDP-glucose glycoprotein glucosyltransferase 1)
- Ykt6 (YKT6 v-SNARE homolog (S. cerevisiae))

Down-regulated or lower (57):
- CYP2F1
- Grk3 (G protein-coupled receptor kinase 3)
- Crebl2 (cAMP responsive element binding protein-like 2)
- Spop (speckle-type BTB/POZ protein)
- Dram1 (DNA-damage regulated autophagy modulator 1)
- Zc3hc1 (zinc finger, C3HC type 1)
- Rtn4 (reticulon 4)
- Dach2 (dachshund family transcription factor 2)
- Cdc14a (CDC14 cell division cycle 14A)
- Add1 (adducin 1)
- Tfcp2l1 (transcription factor CP2-like 1)
- Dpp4 (dipeptidylpeptidase 4)
- Arhgef3 (Rho guanine nucleotide exchange factor 3)
- Chodl (chondrolectin)
- Foxq1 (forkhead box Q1)
- Memo1 (mediator of cell motility 1)
- Mpzl2 (myelin protein zero-like 2)
- Gprasp1 (G protein-coupled receptor associated sorting protein 1)
- Nsmf (NMDA receptor synaptonuclear signaling and neuronal migration factor)
- Tbc1d24 (TBC1 domain family, member 24)
- Piezo2 (piezo-type mechanosensitive ion channel component 2)
- Fosl2 (fos-like antigen 2)
- Mycl (Mycl proto-oncogene, bHLH transcription factor)
- Pbx1 (pre B cell leukemia homeobox 1)
- Ca8 (carbonic anhydrase 8)
- Zfp704 (zinc finger protein 704)
- Ldaf1 (lipid droplet assembly factor 1)
- Pnrc1 (proline-rich nuclear receptor coactivator 1)
- Cyp19a1 (cytochrome P450, family 19, subfamily a, polypeptide 1)
- Wscd1 (WSC domain containing 1)
- Fabp5 (fatty acid binding protein 5, epidermal)
- Ca2 (carbonic anhydrase 2)
- Prkd3 (protein kinase D3)
- Nav2 (neuron navigator 2)
- Cd81 (CD81 antigen)
- Ephx1 (epoxide hydrolase 1, microsomal)
- Add3 (adducin 3)
- Amot (angiomotin)
- Heca (hdc homolog, cell cycle regulator)
- Slc27a6 (solute carrier family 27 (fatty acid transporter), member 6)
- Cab39 (calcium binding protein 39)
- Mylip (myosin regulatory light chain interacting protein)
- Cdh17 (cadherin 17)
- Tax1bp1 (Tax1 (human T cell leukemia virus type I) binding protein 1)
- Prxl2c (peroxiredoxin like 2C)
- Reps2 (RALBP1 associated Eps domain containing protein 2)
- Rb1cc1 (RB1-inducible coiled-coil 1)
- Abca1 (ATP-binding cassette, sub-family A member 1)
- Bace2 (beta-site APP-cleaving enzyme 2)
- Tmem45a (transmembrane protein 45a)
- Prkar2b (protein kinase, cAMP dependent regulatory, type II beta)
- Cnn3 (calponin 3, acidic)
- Rin2 (Ras and Rab interactor 2)
- S100a11 (S100 calcium binding protein A11)
- Lrrc31 (leucine rich repeat containing 31)
- Clstn1 (calsyntenin 1)
- Dhrs3 (dehydrogenase/reductase 3)
